Gene list: CPC013 MCF7 24H-BRD-K05452595-10.0
Species: Homo sapiens
Database: Enrichr library LINCS L1000 Chem Pert
Set type: genes differentially expressed after treatment with a drug or compound
Resource: https://clue.io/

Up-regulated or higher (25):
AAMDC, ADH5, APMAP, ASRGL1, C2CD5, CBLL1, DICER1, EDA, EI24, ETV2, GYS1, HLA-DRA, MSX1, ODR4, P4HA2, PNP, PROS1, PTK2B, RAD50, SNCA, TAF1A, TMEM230, TRIM13, WNT7A, WSB2

Down-regulated or lower (15):
- FOLH1 (folate hydrolase 1)
- ACSBG1 (acyl-CoA synthetase bubblegum family member 1)
- TFDP1 (transcription factor Dp-1)
- GPX7 (glutathione peroxidase 7)
- FXYD3 (FXYD domain containing ion transport regulator 3)
- TIMM17B (translocase of inner mitochondrial membrane 17B)
- ADCK2 (aarF domain containing kinase 2)
- GRK3 (G protein-coupled receptor kinase 3)
- SMC4 (structural maintenance of chromosomes 4)
- EED (embryonic ectoderm development)
- CYP51A1 (cytochrome P450 family 51 subfamily A member 1)
- ARL1 (ARF like GTPase 1)
- STAT5B (signal transducer and activator of transcription 5B)
- DAXX (death domain associated protein)
- GUCY1A2 (guanylate cyclase 1 soluble subunit alpha 2)
